# A549_SGI-1776 free base_100nM_24h

Organism: Homo sapiens
Source: Harmonizome dataset Sci-Plex Drug Perturbation Signatures
Set type: drug perturbation
Association: gene-drug perturbation associations by differential expression of gene following drug perturbation
Measurement: gene expression by RNA-seq

SGI-1776 free base 100nM perturbation in A549 cell line at 24h timepoint (Sci-Plex)

Increased expression (500):
ALDH3A1 GAPDH KRT8 FTL AKR1B10 CA12 UBL4A AKR1C1 AKR1C2 GPX2 KRT18 PKM HSP90B1 S100A6 S100A4 BAZ1B ROCK2 ACTN4 CEACAM6 IGFBP4 DNAJC5 SPTBN1 ABCC2 IMMP2L MAP7
PBX1 FBXL20 DST CD151 TMSB10 DIAPH2 SLC7A11 CTSD ABTB3 MAML3 AKR1C3 LARP1 AHNAK2 ARHGAP18 RERE IPO9 RSPO3 TM4SF1 LGALS3BP S100A10 DSTN MPG MYOF KDM2A VDAC2
LPP KRT81 FAF1 VCP RANBP2 ENO1 CAPNS1 VIM CUEDC1 GPRC5A LARGE1 CTNNB1 ACACA RPLP0 POLR3A POTEF HADHA GLIS3 EFNA5 CPLX2 NRCAM PLEC TPM3 RPL37 RPS23
UBB BMPR1A CAPN2 BRCA1 EMC10 CCT3 TTC17 CLASP1 IQGAP1 MORC4 P4HB RPS19 KTN1 SLC2A6 LRIF1 MRPL13 ALDH1A1 ALDH3B1 SBF2 PLOD2 RPL35 GALNT10 TRIM33 HSPB1 PTK2
CNST SLC6A4 DPYD ITM2B SNX5 UBE2H SYNE2 SHTN1 SLC35F3 CD81 RAD51B STAT6 SPINT2 VEZT ATP5F1B UBE4B FADS2 EIF4G1 SPATS2L RPL13A GRB10 SCD MTDH SUPT3H TPI1
SFT2D2 VPS13C LDHA SSH2 YWHAB RABAC1 PRSS3 GPATCH8 CD44 PSD3 TP53I3 BSG ADNP PHF14 NOL10 REEP3 VDAC1 TMTC2 GALNT15 MGST1 SUGP2 RPL10A FBXO11 LOC112694756 CORO1B
MMS22L MBOAT7 ACTN1 UGGT1 ABHD2 ATAD2 GTF2I NUDC TMBIM6 ATXN7L1 DDX56 SUMO2 ZFP36L2 DHCR24 SH3KBP1 RPLP2 CLIP1 PTPRG ACLY RDX ARHGDIA CDYL NUP210 DSPP DDX5
NUP35 NCOA3 TIMP1 DTX2 TUFM ASPM ERMP1 KDM2B CNTLN VCAN UGP2 TTC3 SREBF1 AGR2 RBBP7 PDZD8 STRBP TSC22D1 EGFR HIPK2 TRIM28 CANX HSD17B11 HPS5 CMTM8
LRP10 PFN1 CTDSPL2 ALG3 COG8 CLSPN LDAH RHOA TAF1D SYTL2 CRTAP ANXA4 SH3PXD2A PRKDC TPR NIPSNAP2 CENPP DHX15 STAG2 SPAG1 TBCK UGGT2 FANCI AGO2 PDSS1
ITPA SMIM44 PABPC1 ERBIN STMN1 PRPF40B IMMP1L EIPR1 ALCAM SND1 LRRC23 PRMT3 DARS1 PDSS2 HNRNPA2B1 PDCD10 H3-3B SELENOF LURAP1L UBE2G2 HSPA5 ASXL2 RPS27A JUP RPL4
NMT1 NDUFS8 TSKU LRP1B DNA2 KIF21A EEF1B2 GPR75-ASB3 PTPRK NSMCE2 RUNDC1 INTS7 KPNB1 STAU1 APP PPP1R9A SLC7A5 ERBB3 VPS13B BIRC5 EIF2S1 RPL8 SNRPA1 BICDL1 MTX2
DNAH14 SEL1L RNF217 MYEOV PRKAR2A HMGA1 GATAD2B PA2G4 ELP4 IAH1 KCTD1 RBM33 TMPO EXOC4 PIGK OAZ1 TARBP1 SRGAP2 MPDU1 CRADD CD109 PLD3 OSBPL1A AKT1S1 RPSA
IREB2 CBR1 SPAST CST1 SMG1 RBMS1 PCYT1A CTCF NR3C1 RLF RPL5 SPPL2A CMIP TWIST2 RPS8 ELOVL6 XYLB DTL HNRNPU TSPAN14 TCERG1 MSH6 BPNT2 SCAPER EEF2
ZBTB4 MAST2 RPS24 COA1 ARPC1B CCND3 FTH1 EIF2S2 TMEM164 RNF216 ERCC6L2 OS9 CCDC137 MBNL1 EZH2 PLBD2 WASF2 EXT2 AUP1 RBM3 HELLS POLA2 SSBP3 ITGAV DBI
DMWD GREB1 THSD7A EEF1A1 RECQL DOCK3 CDK5RAP2 MIS18BP1 NXPE3 PPDPF METTL8 ZFP36L1 C1RL TMEM44 RPS6 MCMBP FBXO17 IL6ST SMURF1 CDK12 SAP130 GRINA RPL15 CEP55 DYRK1A
G3BP1 PIGL CUL2 ERC1 KAT6A FAU GABRB3 MFSD12 BUB1 PHKB CHD6 LARP1B PAK4 RBFOX2 RAI14 C1QBP MACROD2 CLTC METTL15 SLC39A14 ARPP19 STAU2 CAV1 LRRC75A DNM1L
SNRPB MCFD2 OPA3 NONO NT5DC3 CANT1 HACD3 USP40 NETO2 PCMT1 TFAP2A SFTPA2 NSD2 NEK8 PPM1G CSNK1D ZEB1 SPCS1 NUP62 ACOT7 MAP3K4 GPS2 C1orf122 NHLRC2 SCAMP3
SLPI MAP7D2 FKBP11 BLTP2 LASP1 PPCDC KEAP1 TMBIM4 LY6E DCAF7 LAMA5 ABHD12 ACSF3 RPL32 CNN3 P3H1 KIAA1958 SLIT3 EPS15L1 LIN54 OXSR1 APBB2 PTPRM CLCN5 BTBD9
CASD1 BBX CYRIB MSI2 STK35 ITPRIPL2 LRRC59 PSMC4 CMC2 CORO1C PPARGC1A BCAS1 TACR1 TTC7A HERC2 RPS2 SYT17 TASP1 TCEA1 LAMB1 RFWD3 TLK2 ARL6IP1 MSRB3 FBXL5
ZC3HAV1 TRIR RPGRIP1L WAPL SANBR IER5L LIFR MYBL2 CFAP44 HPCAL1 BLOC1S1 RPS4X NKIRAS2 TPM1 APEX1 MRPS33 ATF6 PPIB URB1 CTNNA3 KLF12 IFNGR2 MYDGF RPL28 CENPN

Decreased expression (500):
ABCC3, SIPA1L3, PDE4D, ZBTB20, LGR4, CUX1, VMP1, CYP24A1, CNTNAP3B, FN1, MYO1E, WWOX, FAM107B, ARL15, KYNU, CACNA1D, CLU, BAIAP2L1, FNDC3B, CRIM1, DENND5B, ZNF609, TPM4, RHPN2, CSGALNACT1,
ERC2, PTGR1, MTUS1, AOPEP, MYO1D, MCU, ITGB5, FOXK1, CDK13, IPO7, ARID4B, PAPPA, ARHGAP12, SMAD2, PDE8A, IGF2BP3, CNTN1, MDM2, BMPR1B, GCLM, GPCPD1, HECTD4, BPTF, PDE7B, EPS8,
PDE10A, ARIH1, MSH3, USP34, FILIP1, TMOD3, LPGAT1, SERINC5, GRAMD1A, BIRC6, GNAQ, SYT1, PHC3, GPRIN3, KANSL1, HNRNPC, CACNA2D1, HDAC8, SLC22A3, ACSL3, PTGES3, RASAL2, ZFHX3, SMYD3, PDE3A,
USP9X, STX8, CRK, GOLM1, TXNRD1, TNFRSF10B, GTF2IRD1, PCED1B, FLNB, DENND1A, EGLN1, TANC2, METTL16, NRG1, SRRM2, NBEA, SEPTIN9, PRKRIP1, TMCC1, PAFAH1B1, PIAS1, UBASH3B, AAK1, CASK, SLC39A11,
AUTS2, ZFAND6, UTRN, FOXP1, LIMD1, SH2D4A, MED13L, MED27, RIN2, ST6GAL2, AGFG1, SMG6, KMT5B, TRPM7, GCNT2, ARHGEF28, CCT4, PHF21A, EPN2, TJP1, DAPK1, HSPA4, AKAP12, SLC23A1, TRAPPC12,
CDC27, XPO1, XRCC5, RNF145, ATE1, SPIDR, DIS3L, PTCD3, RALGPS2, IGF2BP1, AFF1, TNPO1, PHF20, SHANK2, SEPTIN6, NCAPD2, TNRC6B, ROCK1, RBL2, R3HDM1, SESTD1, NEIL3, NFIA, MYO1B, KATNBL1,
BABAM2, TNRC6A, FANCC, PSEN1, FBXO42, UBA2, STAT3, RBM39, FAM177A1, BDP1, KIAA0319, GULP1, ZFAND3, SDCCAG8, BASP1, NAMPT, TMEM117, GLYR1, SIN3A, CCDC57, PKP4, PDIA3, ARID2, POLK, CDKL5,
PAWR, NQO1, THOC2, BRAF, PHKA2, COPB2, SP3, PHLPP2, GPHN, CDK17, TBC1D5, BCL2L1, PIKFYVE, DCP1A, RTN3, RBM47, DCAKD, SETD5, EIF3A, CBX5, ZNF280D, PUM2, PSMD12, ACBD6, PCDH9,
RBPMS, TMEM184B, TPX2, PDE4B, ATG7, DOCK1, ITGA6, ANK3, ITCH, INVS, LPIN1, UBE2O, SKIL, PLAUR, VASP, FBXO28, EYA4, SHLD1, LRRFIP2, EIF2S3, SQSTM1, TRAPPC8, USP36, TEAD1, ARF4,
GLG1, MORF4L2, SPTAN1, RBFOX3, TFPI, CKAP5, RRBP1, PIP4K2A, KAT6B, KRT7, MKI67, TBC1D8, NECTIN2, NCOA7, MYO5A, ZZEF1, SSR3, NINL, CHCHD2, FHL2, TGFBR2, GBE1, NSD3, RAD21, ANTXR1,
PTPN3, KDM5B, RPL37A, LGALS12, PPP4R3A, XIAP, PHLPP1, EML4, PRPF3, MUSK, IKBIP, IRS2, PDIA4, PRKCSH, ANKRD11, ZZZ3, ASH1L, FGB, DHX9, SIK3, EHBP1, PIR, QSER1, ZCCHC7, ZNRF3,
REV3L, ZNF618, ZFP64, PRTG, PFKP, GOLPH3, CDK19, SEC23A, MYH10, SEC31A, NEBL, SLC2A3, PARD3B, ST3GAL2, RAB1A, CERT1, R3HDM2, DUSP16, GTF2H1, LMNA, TBCA, VPS72, PIGB, PPP1CA, JADE1,
PER2, SRPK2, TPD52, PON3, PMEPA1, CDC42BPA, LRPPRC, TBL1X, OLA1, FEZ2, BRD4, CNTNAP3, MED29, PLCB4, PHYKPL, ITSN2, UGDH, RANBP10, PRKCA, APTX, RAB6A, GFPT1, CAMK2D, NSD1, SPATA6L,
ADCY9, ICE2, SEC14L1, SFSWAP, SCAI, TOP2A, MCM8, ACER3, UBTF, RBM6, THRB, ABTB2, EPC2, ALDH3A2, RABEPK, FCHSD2, ARHGAP26, RICTOR, NR2C1, IDE, KSR1, TRIP4, ZBTB35, ESYT2, RTF2,
RNPS1, UBN2, RALGAPA1, VPS13A, ITSN1, BCLAF3, ACOT9, DCDC1, UNK, TRIM9, SLC25A2, LARS2, PON2, MRTFA, GINS1, ANKIB1, CNPY2, HIF1A, AGPAT3, TBC1D32, AZIN1, GTF2F2, ANXA7, CRLF3, KIF3B,
CARNMT1, FSTL4, NR4A1, NLN, MYADM, LTBP1, NRP1, STK39, PSPH, HECTD1, XXYLT1, FNBP1, DNAJC2, MAPK6, GCC2, SEC24B, ATRX, SREBF2, HGD, PNO1, RNF168, PPP4R1, RPRD2, UBAP2, TMEM156,
DDB2, UBE2E2, GPR39, RPL11, ELOF1, PIK3C2A, LRP6, TRAPPC9, PLCH1, PLEKHA1, CLASRP, RORA, PPIG, DPP8, CREBBP, SRRM1, ELL2, NUFIP2, AREG, N4BP2L2, PHGDH, CUL4A, PLEKHA7, CREM, ADD3,
ANKMY2, PPP2R2D, CLIP2, NUP43, NCOA2, ADGRV1, YEATS2, UBXN2A, HLCS, NR1D2, PLCB1, MFF, TOB1, NFAT5, MYO10, UBN1, NCKAP1, SUPT16H, VGLL4, LRMDA, SNTB2, RBMX, UQCC1, ERRFI1, MICAL2,
MAP4K3, ATAD2B, USP14, NR4A2, COPB1, LARP4B, PSME3IP1, TOP1, ATM, FAM149B1, RAP1B, CAPZB, THSD4, STK32B, XPO6, LMTK2, DDX46, DNAJC1, TMEM127, LLGL2, FKTN, FKBP5, UBE2L3, KCNK5, KIF4A,
PSMD1, DGCR2, ZNF518A, ARHGAP11B, ATXN2, USP32, RABL6, TEX10, SYNRG, CEP95, WAC, GLS2, EZR, SCFD1, COX7A2, PLA2R1, ALDH18A1, TNFRSF10A, B4GALT5, DOCK10, PDK4, PPARG, TMEM245, SEPTIN11, RRM1
